Organism: Homo sapiens
Source: Enrichr library Drug Perturbations from GEO 2014
Set type: genes differentially expressed after treatment with a drug or compound
Resource: http://www.ncbi.nlm.nih.gov/geo/

Down-regulated or lower (3):
- KIR2DL3 (killer cell immunoglobulin like receptor, two Ig domains and long cytoplasmic tail 3)
- CD177 (CD177 molecule)
- OR6B2 (olfactory receptor family 6 subfamily B member 2)

Gene set: zoledronate homo sapiens gpl6244 gse33552 chdir
Study: GSE33552
